# Down-regulated Proteins In Striatum Of 6 Mon HD Q175 Mice Vs Q20 PXD006302

Organism: Homo sapiens
Source: Enrichr library HDSigDB Human 2021
Set type: gene signatures collected for Huntington's disease research
Resource: https://www.hdinhd.org/

Genes (379):
NECAB2, ACY1, FBXL15, PARS2, GRM2, CAMK4, KCNJ4, IFT70A, EPHX1, PDP1, BAIAP2, ACVR1, CAMKK1, CHRM4, PPP1R1B, LZTS3, LRRTM3, PHYHIP, POM121B, KCNN2, CACNB2, CDK5R2, GSK3B, ATP2B1, KIAA1549L,
GNAL, SH3RF2, SEMA7A, DGKZ, PRKCB, PTPRS, TMOD1, LRTM2, JPH4, CPNE5, ANKS1B, P4HA1, PC, THBS4, NLRX1, ANKRD63, OSBPL8, FN3K, GPCPD1, JCAD, PSD, SGTA, HSP90B2P, ADCY5, SLC8A2,
CRYAB, WASF1, CAMK2B, PRKCE, HPCA, NGEF, PLXND1, ACE, TBC1D8, MINK1, SORBS1, PRRT3, RAP1GAP, HTT, PLD3, SHISA9, SPTBN2, TXNL4B, NDUFS6, GNB5, PTPN5, NHSL2, DNPEP, OLFM2, SEC14L3,
SH3BGRL3, NPL, BAG5, ADGRB2, FBXL16, PTCD1, DAB2IP, MTO1, ROGDI, DGKH, GRIA3, RGS9, LANCL1, PRKCH, WARS2, ELMOD1, PRDX5, FRRS1L, SACS, RCN1, F8A3, CACNG3, ANKRD34B, PITPNM3, TDRP,
AGFG2, RPH3A, PHACTR1, REM2, MAST3, ACYP1, PPFIA3, ACTN2, SLC8A3, PTK2B, STRN, AGPAT1, EMC6, TMEM121B, EPHA4, HOMER1, NWD2, UBXN6, PCDHGC5, PDIA6, SHISA7, RIMS3, DLG4, DIAPH2, ACVR1C,
TRHDE, ADGRB3, DHX8, CNST, DMTN, RYR3, KCNJ2, BSG, CKMT1B, RBCK1, LRRC4C, ALCAM, ANKRD28, RNF7, TTC9, HEBP1, PDE7B, GAREM1, RPS6KA4, AGAP3, SERPINB1, UBE2D1, SYT2, SHANK3, CDK19,
CSMD1, USP15, PPP1R9A, KCTD16, ATP2A2, LPCAT4, UBXN2B, BSN, CYTH2, CACNB1, APOE, CAMK1G, CZIB, MTCH2, GLS, CDH9, SH3BP1, TOMM70, DGUOK, GPRIN3, KCNH1, NETO2, ANO3, MLF2, GRM5,
JOSD1, GRM4, AGAP2, CKB, DNAJA2, PDXK, CLU, NPTN, HMGCL, GRID1, DOCK3, SPATA2L, SYNGAP1, IFT70B, LINGO3, DGKB, ARC, UBTF, ARG2, CKMT1A, AKAP9, LRRC10B, SUCLA2, PHF14, LRRTM1,
SLC1A5, ACTN1, GIT1, GPHN, ITPKA, FLRT3, DRD1, KYAT3, SH2D5, CAMKV, GLDC, PPP2CA, LACTB, DACH1, RGS14, DGKI, ME2, PCP4, ERC2, CNTN3, QRICH1, CD59, ERLIN1, ADGRL3, THEM6,
CRIP2, C2CD2L, PPP4R4, TUBB2A, LMO7, INPP5J, CYLD, PDE10A, GGA3, SMPD3, CCM2, BCL11B, F3, KLHL2, SNTB2, HYOU1, SCN4B, NAT14, DLG2, DOCK4, CACNA1E, NRN1, RAP1GAP2, CYFIP2, ZMIZ2,
PRPF40A, GUF1, PPP1R16B, AKT2, PNP, RGS10, MCC, NTRK3, PGAM2, IMPDH1, CROCC, PLCB1, SORCS1, HDDC3, SYNPO, POM121, PPP1R1A, DEPTOR, CAP1, SLMAP, ATPAF1, CALM1, BCR, AMBP, BCS1L,
GRM1, GMPR, AJM1, POM121C, RGS7BP, CACNA2D3, CAP2, PDE1B, GRIK5, RYR2, GRIN1, SLC30A3, WIPF3, GRIK2, NFAT5, KCNB1, SPTB, COPS7B, TUBB4B, HTRA1, REPS2, ADORA2A, CAMKK2, KCNK2, RGS20,
MATN4, INF2, CDH4, HMOX1, TBC1D4, LINGO1, KCNMA1, UBR4, SH3GLB2, ETNPPL, DLGAP2, KCNIP2, NLGN1, F8A1, CNR1, COCH, CBR3, MAP3K7, PDE4DIP, ASS1, F8A2, BBS2, PLPP3, RASD2, NCKAP1,
SPON1, PDE2A, IQSEC2, SEC14L2, ABLIM2, RIN1, PDE4A, ITPA, CDKL5, KCNT1, ITPR1, HECW2, NETO1, CALCOCO1, NIT2, NAXD, NTM, DLGAP3, TIAM2, ZFYVE28, FAM163B, PRELID3A, PITPNM2, PPP3CA, RAB28,
LRRC7, RASGRP2, SEC14L1, NDUFA5, SPTBN1, DNAJB1, ZBTB7A, PENK, SFXN3, NUCB2, ARPP19, SELENOM, IL33, RAB3IP, CRACDL, PELI2, DGLUCY, ACTR3B, TRIM46, MCAM, TLNRD1, HSP90B1, PHF10, PLEKHA5, TESC,
FOXP1, NPTXR, PPP2R2A, STRIP2
